CPC008 PC3 6H-ncgc00242340-01-10.0
Homo sapiens, Enrichr library LINCS L1000 Chem Pert

Set type: genes differentially expressed after treatment with a drug or compound
Resource: https://clue.io/

Up-regulated or higher (18):
- HSP90B1 (heat shock protein 90 beta family member 1)
- RENBP (renin binding protein)
- POLG2 (DNA polymerase gamma 2, accessory subunit)
- ARL2BP (ARF like GTPase 2 binding protein)
- C6orf62 (chromosome 6 open reading frame 62)
- DERA (deoxyribose-phosphate aldolase)
- IGHM (immunoglobulin heavy constant mu)
- ACSL5 (acyl-CoA synthetase long chain family member 5)
- HSPH1 (heat shock protein family H (Hsp110) member 1)
- CYP2W1 (cytochrome P450 family 2 subfamily W member 1)
- SMNDC1 (survival motor neuron domain containing 1)
- PTK2B (protein tyrosine kinase 2 beta)
- MELK (maternal embryonic leucine zipper kinase)
- AKAP9 (A-kinase anchoring protein 9)
- ALDOB (aldolase, fructose-bisphosphate B)
- CRYGC (crystallin gamma C)
- DPY19L2P2 (DPY19L2 pseudogene 2)
- GOLGB1 (golgin B1)

Down-regulated or lower (13):
- RECK (reversion inducing cysteine rich protein with kazal motifs)
- HAVCR1 (hepatitis A virus cellular receptor 1)
- DTNA (dystrobrevin alpha)
- CTSD (cathepsin D)
- CARMIL1 (capping protein regulator and myosin 1 linker 1)
- HOXD10 (homeobox D10)
- ADM (adrenomedullin)
- HNRNPH3 (heterogeneous nuclear ribonucleoprotein H3)
- STK38 (serine/threonine kinase 38)
- DPF2 (double PHD fingers 2)
- MDN1 (midasin AAA ATPase 1)
- ATF1 (activating transcription factor 1)
- COL4A3 (collagen type IV alpha 3 chain)
